dipyridamole-5252
Homo sapiens, Harmonizome dataset CMAP Signatures of Differentially Expressed Genes for Small Molecules

Set type: small molecule perturbation
Association: gene-small molecule associations by differential expression of gene following small molecule perturbation
Measurement: gene expression by microarray

Increased expression (97):
- ACTA1 (actin alpha 1, skeletal muscle)
- ADGRE3 (adhesion G protein-coupled receptor E3)
- AKAP8L (A-kinase anchoring protein 8 like)
- ARID3B (AT-rich interaction domain 3B)
- ATM (ATM serine/threonine kinase)
- ATP2B4 (ATPase plasma membrane Ca2+ transporting 4)
- ATP8A1 (ATPase phospholipid transporting 8A1)
- B9D1 (B9 domain containing 1)
- BIRC3 (baculoviral IAP repeat containing 3)
- C10orf95 (chromosome 10 open reading frame 95)
- C1orf54 (chromosome 1 open reading frame 54)
- C6 (complement C6)
- CACNA1H (calcium voltage-gated channel subunit alpha1 H)
- CACNB1 (calcium voltage-gated channel auxiliary subunit beta 1)
- CALD1 (caldesmon 1)
- CAMK2B (calcium/calmodulin dependent protein kinase II beta)
- CAMSAP1 (calmodulin regulated spectrin associated protein 1)
- CARTPT (CART prepropeptide)
- CD52 (CD52 molecule)
- CD83 (CD83 molecule)
- CHAC1 (ChaC glutathione specific gamma-glutamylcyclotransferase 1)
- CLEC2D (C-type lectin domain family 2 member D)
- COL6A1 (collagen type VI alpha 1 chain)
- CTIF (cap binding complex dependent translation initiation factor)
- DIO2 (iodothyronine deiodinase 2)
- ELK3 (ETS transcription factor ELK3)
- ETV5 (ETS variant transcription factor 5)
- F2RL2 (coagulation factor II thrombin receptor like 2)
- FAM163A (family with sequence similarity 163 member A)
- FUT9 (fucosyltransferase 9)
- GABRA2 (gamma-aminobutyric acid type A receptor subunit alpha2)
- GDI1 (GDP dissociation inhibitor 1)
- GLDC (glycine decarboxylase)
- GNAO1 (G protein subunit alpha o1)
- GNG7 (G protein subunit gamma 7)
- GRM1 (glutamate metabotropic receptor 1)
- GRPR (gastrin releasing peptide receptor)
- GZMK (granzyme K)
- H2AC15 (H2A clustered histone 15)
- HFE (homeostatic iron regulator)
- HIGD2A (HIG1 hypoxia inducible domain family member 2A)
- HNRNPD (heterogeneous nuclear ribonucleoprotein D)
- HSPB3 (heat shock protein family B (small) member 3)
- HYAL1 (hyaluronidase 1)
- INHBE (inhibin subunit beta E)
- ITGA3 (integrin subunit alpha 3)
- KCNN1 (potassium calcium-activated channel subfamily N member 1)
- KLF12 (KLF transcription factor 12)
- LAT2 (linker for activation of T cells family member 2)
- LRCH4 (leucine rich repeats and calponin homology domain containing 4)
- MAGEA6 (MAGE family member A6)
- MAP1A (microtubule associated protein 1A)
- MARK4 (microtubule affinity regulating kinase 4)
- MIR622 (microRNA 622)
- MX1 (MX dynamin like GTPase 1)
- NOL12 (nucleolar protein 12)
- NOX5 (NADPH oxidase 5)
- NUPR1 (nuclear protein 1, transcriptional regulator)
- OLFM1 (olfactomedin 1)
- PIM1 (Pim-1 proto-oncogene, serine/threonine kinase)
- PKNOX2 (PBX/knotted 1 homeobox 2)
- PML (PML nuclear body scaffold)
- PODNL1 (podocan like 1)
- PPFIBP2 (PPFIB scaffold protein 2)
- PRUNE2 (prune homolog 2 with BCH domain)
- PTAFR (platelet activating factor receptor)
- PTCRA (pre T cell antigen receptor alpha)
- RAPGEF5 (Rap guanine nucleotide exchange factor 5)
- RBFOX1 (RNA binding fox-1 homolog 1)
- RECQL5 (RecQ like helicase 5)
- RELB (RELB proto-oncogene, NF-kB subunit)
- RGS10 (regulator of G protein signaling 10)
- RIPOR1 (RHO family interacting cell polarization regulator 1)
- RND2 (Rho family GTPase 2)
- RPL35A (ribosomal protein L35a)
- RREB1 (ras responsive element binding protein 1)
- RUNX1 (RUNX family transcription factor 1)
- SCAND2P (SCAN domain containing 2 pseudogene)
- SCN1B (sodium voltage-gated channel beta subunit 1)
- SDC3 (syndecan 3)
- SERPINI1 (serpin family I member 1)
- SLC7A11 (solute carrier family 7 member 11)
- SNHG14 (small nucleolar RNA host gene 14)
- SPON2 (spondin 2)
- SPRY4 (sprouty RTK signaling antagonist 4)
- TACSTD2 (tumor associated calcium signal transducer 2)
- TNFAIP3 (TNF alpha induced protein 3)
- UGT8 (UDP glycosyltransferase 8)
- UPK3B (uroplakin 3B)
- USP9Y (ubiquitin specific peptidase 9 Y-linked)
- VEGFB (vascular endothelial growth factor B)
- ZBTB44 (zinc finger and BTB domain containing 44)
- ZER1 (zyg-11 related cell cycle regulator)
- ZNF277 (zinc finger protein 277)
- ZNF446 (zinc finger protein 446)
- ZNF76 (zinc finger protein 76)
- ZXDB (zinc finger X-linked duplicated B)

Decreased expression (99):
ABHD17B, B3GNT2, BAHCC1, BHLHE41, CEP295, CHM, CXXC4, DCAF13, DENND2B, DGKE, DRC8, DSCAM, EDAR, EHMT1, EPHX2, ERCC6, FBXL2, FGF13, FGF23, FILIP1L, FKBP10, FOXN2, FRS2, GABRB2, GAS2,
GCNT1, GFOD2, GNG4, GPATCH2L, H1-3, H2AC16, H2AC18, HLA-J, HPS6, IFI6, IL22, KANSL1L, KCNK12, KIFC1, KITLG, LAMP3, LIN7A, LMNB1, LY6G6C, MFAP2, MRPL41, MUC3A, NACA2, NIPAL2, NOS1AP,
NPM3, OR2B6, OR7E156P, OVGP1, OVOL1, PACSIN3, PCDHA5, PCDHA6, PDPR, PITX2, PLA2G10, PREX2, PRKCE, PRR4, PTGER2, RAB3IL1, RASSF8, RCAN3, RHBDD3, RNF146, SENP7, SERPINF1, SGPP1, SLC27A6, SOAT2,
SRD5A3, STARD3, SYNC, TAB1, TAF15, TARP, TBC1D17, THOP1, TMEM242, TRAF6, TRPV6, TSPAN1, TUBA3C, TYRP1, VASH2, VGF, VPS9D1, YIF1B, ZNF442, ZNF480, ZNF675, ZNF747, ZNF770, ZNF804A
